Gene set: LJP008 A549 24H-PD-0325901-3.33
Species: Homo sapiens
Database: Enrichr library LINCS L1000 Chem Pert
Set type: genes differentially expressed after treatment with a drug or compound
Resource: https://clue.io/

Up-regulated or higher (110):
- ABHD4 (abhydrolase domain containing 4, N-acyl phospholipase B)
- ADGRG2 (adhesion G protein-coupled receptor G2)
- AHNAK (AHNAK nucleoprotein)
- AKR1C1 (aldo-keto reductase family 1 member C1)
- AKR1C2 (aldo-keto reductase family 1 member C2)
- AKR1C3 (aldo-keto reductase family 1 member C3)
- ANXA4 (annexin A4)
- AOC3 (amine oxidase copper containing 3)
- ATF3 (activating transcription factor 3)
- ATP2B4 (ATPase plasma membrane Ca2+ transporting 4)
- BIRC3 (baculoviral IAP repeat containing 3)
- CA12 (carbonic anhydrase 12)
- CARMIL1 (capping protein regulator and myosin 1 linker 1)
- CAT (catalase)
- CCDC92 (coiled-coil domain containing 92)
- CCNG2 (cyclin G2)
- CDK19 (cyclin dependent kinase 19)
- CFB (complement factor B)
- CLU (clusterin)
- COBLL1 (cordon-bleu WH2 repeat protein like 1)
- COL4A1 (collagen type IV alpha 1 chain)
- CRYAB (crystallin alpha B)
- CYFIP2 (cytoplasmic FMR1 interacting protein 2)
- DDAH2 (DDAH family member 2, ADMA-independent)
- DNAJB2 (DnaJ heat shock protein family (Hsp40) member B2)
- DSP (desmoplakin)
- DSTN (destrin, actin depolymerizing factor)
- DUSP1 (dual specificity phosphatase 1)
- EFNA1 (ephrin A1)
- EPHX1 (epoxide hydrolase 1)
- EPS8L2 (EPS8 signaling adaptor L2)
- FADS3 (fatty acid desaturase 3)
- FILIP1L (filamin A interacting protein 1 like)
- FLNB (filamin B)
- FLRT3 (fibronectin leucine rich transmembrane protein 3)
- FOSL2 (FOS like 2, AP-1 transcription factor subunit)
- FOXO4 (forkhead box O4)
- FSTL3 (follistatin like 3)
- FTH1 (ferritin heavy chain 1)
- GABARAPL1 (GABA type A receptor associated protein like 1)
- GADD45B (growth arrest and DNA damage inducible beta)
- GATA3 (GATA binding protein 3)
- GLS (glutaminase)
- GSTA1 (glutathione S-transferase alpha 1)
- HLA-B (major histocompatibility complex, class I, B)
- HMOX1 (heme oxygenase 1)
- ID4 (inhibitor of DNA binding 4)
- IDH1 (isocitrate dehydrogenase (NADP(+)) 1)
- IGSF3 (immunoglobulin superfamily member 3)
- IL32 (interleukin 32)
- KRT14 (keratin 14)
- KRT15 (keratin 15)
- KRT5 (keratin 5)
- LAMA3 (laminin subunit alpha 3)
- LAMB3 (laminin subunit beta 3)
- LBH (LBH regulator of Wnt signaling pathway)
- LOX (lysyl oxidase)
- LTBP1 (latent transforming growth factor beta binding protein 1)
- LY75 (lymphocyte antigen 75)
- MAF (MAF bZIP transcription factor)
- MAOA (monoamine oxidase A)
- MAOB (monoamine oxidase B)
- MT1X (metallothionein 1X)
- MTSS1 (MTSS I-BAR domain containing 1)
- MVP (major vault protein)
- MYLK (myosin light chain kinase)
- NAV2 (neuron navigator 2)
- NDRG1 (N-myc downstream regulated 1)
- NEFH (neurofilament heavy chain)
- NFIL3 (nuclear factor, interleukin 3 regulated)
- NPEPL1 (aminopeptidase like 1)
- NREP (neuronal regeneration related protein)
- NUPR1 (nuclear protein 1, transcriptional regulator)
- OPN3 (opsin 3)
- OPTN (optineurin)
- OSR2 (odd-skipped related transciption factor 2)
- P3H2 (prolyl 3-hydroxylase 2)
- PCSK5 (proprotein convertase subtilisin/kexin type 5)
- PERP (p53 apoptosis effector related to PMP22)
- PIK3R1 (phosphoinositide-3-kinase regulatory subunit 1)
- PXDN (peroxidasin)
- RASGRP1 (RAS guanyl releasing protein 1)
- RBKS (ribokinase)
- RETREG1 (reticulophagy regulator 1)
- SAT1 (spermidine/spermine N1-acetyltransferase 1)
- SCARB1 (scavenger receptor class B member 1)
- SCD (stearoyl-CoA desaturase)
- SCPEP1 (serine carboxypeptidase 1)
- SERPINE1 (serpin family E member 1)
- SH3BGRL (SH3 domain binding glutamate rich protein like)
- SLC1A1 (solute carrier family 1 member 1)
- SLC5A3 (solute carrier family 5 member 3)
- SORBS1 (sorbin and SH3 domain containing 1)
- SOX4 (SRY-box transcription factor 4)
- SPON2 (spondin 2)
- SULT1A1 (sulfotransferase family 1A member 1)
- SULT1A2 (sulfotransferase family 1A member 2)
- SYBU (syntabulin)
- SYNE2 (spectrin repeat containing nuclear envelope protein 2)
- SYNGR3 (synaptogyrin 3)
- SYNPO (synaptopodin)
- TAP1 (transporter 1, ATP binding cassette subfamily B member)
- TNS3 (tensin 3)
- TPM2 (tropomyosin 2)
- TRAM2 (translocation associated membrane protein 2)
- TSKU (tsukushi, small leucine rich proteoglycan)
- TXNIP (thioredoxin interacting protein)
- VAMP8 (vesicle associated membrane protein 8)
- VGLL4 (vestigial like family member 4)
- YPEL5 (yippee like 5)

Down-regulated or lower (88):
ANXA3, ARL4C, ASCL1, AURKA, BRCA1, C5, C7, CCL2, CCNA2, CCND1, CD48, CDC25A, CDC45, CDC6, CDCA4, CHEK1, CHEK2, CIT, COL13A1, CXCL1, CXCL8, DBF4, DSCC1, DTL, DUSP4,
DUSP6, ECT2, EIF4EBP1, EPHA2, ETV1, ETV5, EXO1, FANCI, FOSL1, GINS1, GINS2, GRWD1, HMGA2, IER3, IL1R2, KCTD12, KIF18B, LMNB1, MAD2L1, MCM10, MCM3, MCM4, MCM6, MYBL2, NAV3,
NCAPG, NEIL3, PCSK1, PHGDH, PHLDA1, PHLDA2, PITPNC1, PKIA, POLE2, PRIM1, PRR16, PTPN12, RAP1GAP, RFC2, RFC3, RFC5, RNF167, RPIA, SERPINB2, SHCBP1, SKP2, SLC35F2, SOX9, SPC25, SPON1,
SPRY2, SPRY4, SQOR, ST3GAL5, STEAP1, TESC, TIPIN, TRIP13, TSPAN8, UBE2C, UNG, VRK1, YKT6
